Organism: Homo sapiens
Source: Harmonizome dataset LINCS L1000 CMAP Chemical Perturbation Consensus Signatures
Set type: small molecule perturbation
Association: gene-small molecule associations by differential expression of gene following small molecule perturbation
Measurement: gene expression by L1000 assay

Increased expression (6):
- TIMP2 (TIMP metallopeptidase inhibitor 2)
- STAT5B (signal transducer and activator of transcription 5B)
- GAS7 (growth arrest specific 7)
- BTBD3 (BTB domain containing 3)
- APPBP2 (amyloid beta precursor protein binding protein 2)
- C1orf105 (chromosome 1 open reading frame 105)

Decreased expression (11):
- YME1L1 (YME1 like 1 ATPase)
- NPEPL1 (aminopeptidase like 1)
- DNAJC1 (DnaJ heat shock protein family (Hsp40) member C1)
- DFFB (DNA fragmentation factor subunit beta)
- PTPRN2 (protein tyrosine phosphatase receptor type N2)
- HMG20B (high mobility group 20B)
- TOMM34 (translocase of outer mitochondrial membrane 34)
- SLC5A6 (solute carrier family 5 member 6)
- DAP (death associated protein)
- PLCH2 (phospholipase C eta 2)
- ISOC1 (isochorismatase domain containing 1)

Gene set: nadide
